Organism: Homo sapiens
Source: Harmonizome dataset Carcinogenome Chemical Perturbation Carcinogenicity Signatures
Set type: small molecule perturbation
Association: gene-small molecule perturbation associations by differential expression of gene following small molecule perturbation
Measurement: gene expression by L1000 assay

Increased expression (29):
- CLPX (caseinolytic mitochondrial matrix peptidase chaperone subunit X)
- PPARG (peroxisome proliferator activated receptor gamma)
- SFTPB (surfactant protein B)
- CYCS (cytochrome c, somatic)
- CXCR4 (C-X-C motif chemokine receptor 4)
- CEBPD (CCAAT enhancer binding protein delta)
- NMU (neuromedin U)
- E2F2 (E2F transcription factor 2)
- CARMIL1 (capping protein regulator and myosin 1 linker 1)
- CHMP6 (charged multivesicular body protein 6)
- GPER1 (G protein-coupled estrogen receptor 1)
- CBR3 (carbonyl reductase 3)
- MTERF3 (mitochondrial transcription termination factor 3)
- PRR15L (proline rich 15 like)
- CSK (C-terminal Src kinase)
- JADE2 (jade family PHD finger 2)
- CCL2 (C-C motif chemokine ligand 2)
- POLG2 (DNA polymerase gamma 2, accessory subunit)
- ADO (2-aminoethanethiol dioxygenase)
- NDUFA1 (NADH:ubiquinone oxidoreductase subunit A1)
- CHN1 (chimerin 1)
- CCNC (cyclin C)
- OLA1 (Obg like ATPase 1)
- GATA2 (GATA binding protein 2)
- SHC1 (SHC adaptor protein 1)
- DYNLT3 (dynein light chain Tctex-type 3)
- RANBP2 (RAN binding protein 2)
- DHDDS (dehydrodolichyl diphosphate synthase subunit)
- HLA-DRA (major histocompatibility complex, class II, DR alpha)

Decreased expression (18):
- IARS2 (isoleucyl-tRNA synthetase 2, mitochondrial)
- CCNB2 (cyclin B2)
- PUF60 (poly(U) binding splicing factor 60)
- ST6GALNAC2 (ST6 N-acetylgalactosaminide alpha-2,6-sialyltransferase 2)
- CNDP2 (carnosine dipeptidase 2)
- MRPS2 (mitochondrial ribosomal protein S2)
- TLR4 (toll like receptor 4)
- CCDC86 (coiled-coil domain containing 86)
- ISOC1 (isochorismatase domain containing 1)
- HSPB1 (heat shock protein family B (small) member 1)
- EIF5 (eukaryotic translation initiation factor 5)
- DERA (deoxyribose-phosphate aldolase)
- CHMP4B (charged multivesicular body protein 4B)
- ADI1 (acireductone dioxygenase 1)
- SCRIB (scribble planar cell polarity protein)
- SCAND1 (SCAN domain containing 1)
- FGFR4 (fibroblast growth factor receptor 4)
- RFPL2 (ret finger protein like 2)

Set: CRCGN010_HEPG2_24H:A11
oxyquinoline 2.51 um perturbation at 24 h in HEPG2 (Carcinogenome)
